# Idoxuridine_Hs 766T

Organism: Homo sapiens
Source: Harmonizome dataset Tahoe Therapeutics Tahoe 100M Perturbation Atlas
Set type: drug perturbation
Association: gene-drug perturbation associations by differential expression of gene following drug perturbation
Measurement: gene expression by RNA-seq

Idoxuridine perturbation in Hs 766T cell line (Tahoe Therapeutics)

Increased expression (100):
AHNAK FLNB FOXO1 MYH9 KRT17 TRIO MYOF NAMPT ANKRD33B SMAD3 CUL4B FNDC3B CEMIP OGA PHLDB2 ANLN BCL2L1 ITGA2 APP PRELID2 KIAA1217 CLU CTNND1 NCOA3 FN1
ARL6IP1 NPM1 APLP2 ITCH CANX ARFGEF2 VCL SERINC3 GPRC5A RBM39 MBNL2 COPB1 SLC5A3 MBNL1 ASPH CTNNA1 DHRS3 PGK1 LDHA ALDH3A1 ARRDC3 PPFIBP1 PLEC NAB1 SLC45A4
KDM3A SEPTIN9 ANKRD10 BZW1 RNF19B LAMC1 HNRNPA2B1 SEC31A YBX3 ARHGAP21 ANXA2 ITGA6 IQGAP1 ENO1 KLF7 DOCK5 CAPRIN2 KMT2E CLIC4 CAMK2D NFAT5 KTN1 ANO6 NEK7 PLAT
NRIP1 KRT6A SMG1 BLCAP RAB22A SLC6A6 KRT14 UBE2H EIF4G2 ITGB1 PJA2 USP9X GNAI3 PICALM SCD SDC4 DSCAM RAB10 FNIP1 KDM6A UBR4 RIN2 COPA MINDY2 FLNA

Decreased expression (100):
TIMP3, CD55, IL1RAPL1, SLC35F3, TMSB10, RPS6, GAPDH, RPS8, HSP90AA1, FTH1, S100A11, RPS21, PPDPF, IGF2, RPL35A, KCNMA1, ANO1, HSPG2, RPLP2, FUT8, SULF2, TPT1, ALCAM, S100A10, CALB1,
ABI3BP, IFITM3, FTL, MTSS1, SH3BGRL3, RPS25, RPS13, RPLP1, DPYD, RPL37, MBOAT2, PDE4D, RPS19, HMGA1, S100A9, RPS14, RPL34, CSTB, POTEF, RPS29, KCNK1, CAV1, ADAMTS6, RPL36, RPL35,
SPINK5, RPL37A, S100A2, RPS3, RPL31, GBE1, IFI27, GNAS, RPS12, PCDH1, MT2A, LAMA5, RPL11, ARPC5, ZFP36L1, RPL19, RPS27, IFI44L, RPL36A, EIF4G3, EGR1, HIVEP3, EIF2S2, RPL17-C18orf32, ERO1A,
CYB5R3, FOSL1, PODXL, RPS23, NUCB2, SERPINE2, RPL9, RPS6KA5, ABLIM3, ZMYND8, PSMA7, ERGIC1, LMO7, RPL23, RPL8, RPS17, PRSS23, RABGAP1L, ITGB4, RPL28, WDFY2, F3, PPARG, P4HB, SRGAP1
